Experiment: KLF2 KD HUMAN GSE55667 CREEDSID GENE 2879 DOWN
Species: Homo sapiens
Database: ChEA3 benchmark signatures
Content: genes that go down after a single transcription factor is knocked out, knocked down or overexpressed (GEO study)

Genes (262):
ABCB10, ABHD3, ACP6, ACTL6A, ADTRP, AKR1A1, ANAPC11, ANP32B, ANXA2P2, AP3S1, ASNS, ASS1, ATF4, ATOX1, ATP5F1E, ATPAF1, ATRAID, BCHE, BET1, BLNK, BNIP2, BTN3A2, CAV1, CBX4, CCNB2,
CCNG1, CCPG1, CDC6, CEBPB, CFL1, CHCHD2, CHSY1, CKS1B, CLIC4, CNPY2, COX7A2L, COX7C, COX8A, CREG1, CRELD2, CRNDE, CSK, CSTB, CTDSP2, CTH, CYRIB, DBF4, DBI, DDIT3, DDIT4,
DDOST, DEPTOR, DERA, DHCR24, DHFR, DPM1, DPYSL2, DROSHA, DUSP22, DUT, EBPL, EDEM1, EIF1AX, EIF3F, EIF4EBP1, EIF4H, EMB, ERBIN, ERP29, ESRP1, EXOSC8, FAM171A1, FAU, FEN1, FKBP11,
FTH1, FTH1P5, GARS1, GBE1, GCSHP5, GGH, GINS1, GLRX, GOLPH3L, GPR160, GPX1, GTF3C6, H4C3, HAX1, HERPUD1, HEXB, HMGB2, HMGCR, HMGN2, HNRNPA1L2, HNRNPA1P10, HPRT1, HSD17B11, HSP90B1, HSPA13,
HSPA5, IARS1, IGLL3P, IGLV2-11, IL6R, IMPA1, INHBE, INSIG1, IRAK1, IRF2BPL, ITGB7, ITM2B, JCHAIN, JTB, KIAA1191, KISS1R, KLF10, KPNA2, LBR, LDHA, LGALS1, LITAF, LMNB1, LSM7, LTF,
LYPLA1, MAD2L1, MAF, MAN1A1, MAN2A1, MANF, METTL23, MGAT2, MIR1244-3, MRPL18, MSMO1, MT-ND3, MTDH, MZB1, MZT2A, NDC80, NDRG1, NDUFA11, NDUFA7, NEK7, NIBAN1, NIPSNAP2, NLRP11, NME1-NME2, NPC2,
OGFRL1, P2RY8, PALM2AKAP2, PCBP1, PCYOX1L, PDCD10, PDCD7, PDIA3, PDIA4, PDIA5, PDIA6, PLA2G4A, POLR2G, POLR2J, POP5, PPA1, PPIB, PPP1CC, PRDX4, PRELID1, PRR11, PRSS2, PSAT1, PSMG2, PTMA,
PTMAP5, PTP4A2, RAD21, RBBP8, RNASEH2C, RNF10, RNF11, RNF13, RPA3, RPL23A, RPL28, RPL29, RPL36, RPL36A, RPL41, RPLP0P6, RPN1, RPN2, RPS13, RPS18, RPS2, RPS20, RPS23, RPS29, RPS3,
RSL24D1, RTN4, RUMY4, SEC11C, SEC61G, SELENOK, SERP1, SFN, SHMT2, SLC7A11, SLC7A5, SMAP1, SMIM15, SMYD3, SNHG1, SNRPD2, SNX5, SPCS1, SPCS2P4, SPTSSA, SRP19, SSR1, SSR2, SSR3, SSR4,
STOM, SUB1, TENT5C, THAP12, THAP9-AS1, THUMPD1, TIFA, TMBIM6, TMED10, TMED2, TMED7, TMEM123, TMEM243, TMEM258, TNFAIP8, TNFRSF17, TOMM20, TRIB3, TRIP13, TRMT5, TSEN15, TXNDC12, TXNDC15, TXNDC5, TXNIP,
UAP1, UBA52, UBB, UBE2E3, UBL5, UQCRQ, USP1, VAMP7, WDR82, XBP1, YARS1, ZBTB38
